BRD-K04143779
Homo sapiens, Harmonizome dataset LINCS L1000 CMAP Chemical Perturbation Consensus Signatures

Set type: small molecule perturbation
Association: gene-small molecule associations by differential expression of gene following small molecule perturbation
Measurement: gene expression by L1000 assay

Increased expression (238):
RBM25 ENY2 GMNN CDK1 OTUD3 SAR1B CNIH4 CLINT1 ZNF410 KPNA2 NHS ELOC MBIP UBE2W ARL6IP1 GCH1 ATG4B ATG2B PRKAB2 PSEN1 FMR1 RB1CC1 GSTM3 TMEM70 YTHDF3
ZNF211 EIF4E2 CUL3 MORC3 TMEM168 TGDS HPSE ACSL4 MOB4 CNIH1 FBXO9 SLC30A5 ARMC9 ZBTB11 KATNA1 ATP6V1A CGRRF1 ACBD3 PDCD10 PLEKHF2 UBE2D1 IMPA1 MAPK1IP1L SHOC2 DAZL
FBXO5 TBK1 CGGBP1 ZNF223 ATP6AP2 PITPNB CLK4 DCP2 MTERF4 TMEM242 COIL ATP6V1C1 ASPM INPP5B ACTR10 GGH OTUD4 OGA ZCCHC10 CDKN3 PRP4K VPS4B TMEM59 G3BP1 RCOR1
GTF2B COPS3 SLC35A1 ARID4A USP1 CD46 GPR17 HSD17B12 COXFA4 SUSD6 AP1G1 ATXN3 ANKRD12 SNX16 CDC73 UBXN2B RAB2A FOXN2 ARMCX5 IFNGR1 ZNF222 RAF1 CDK7 RMC1 RLIG1
SPTSSA PIGN GAPVD1 ATG14 CEP15 BCAS2 SLC39A9 C1orf50 REST AREL1 THAP1 MARK3 SNRPG HACD2 RBM4B AGO3 TDG FASTKD3 TTK ATP6V1B2 PTBP2 HELZ SEC24A ZFAND6 ZNF419
EIF5A2 DEPDC1 ZNF23 XPO1 PSAT1 ANKRD46 RWDD1 DCAF4 TIPRL LIPT1 MMP3 TM2D3 IL1RAP PTTG1 WDR47 ZNF468 CNOT8 TOPORS GTF2E1 SIM1 CCDC6 RADX CCDC28A SCPEP1 BLZF1
FBXO34 DICER1 CNOT6 UBE2V2 C5orf22 ZNF177 CEPT1 HSPA2 OSBPL8 WAPL PANK3 ROBO1 SRP54 HMMR ZCCHC14 PSMC6 CSE1L PTPN21 GPRASP3 EIF4A2 CLEC1B RALGAPA1 SS18L1 TMED5 SSR1
SAP30L NXF1 MON1B MAX PEX11B ZNF443 COX17 SNX19 TMCO1 PEPD CHCHD7 NRBF2 VIPAS39 ATP6V1H HSP90B2P RORA ATP10D EMC3 TIAL1 RASL11B CSTF3 BCOR LTN1 SYNJ1 H2BC12
ZNF263 DR1 CITED2 MKRN2 CTH VBP1 ZBTB6 ERG28 HLTF VCPKMT SENP5 NFYB MON2 IFI44 CDC37L1 PRCC IL13RA2 TMPO RAD21 RSRP1 RDH11 GOLGA8H HAUS3 ASNSD1 PLPPR4
LEMD3 PAQR3 DDX50 COX6C OPN1SW HIF1A UTP3 ZNF266 YTHDC1 USPL1 PPP2R1B RCHY1 KLHL29

Decreased expression (266):
RFC2, TWF2, ZNF91, PDE1B, TAPBPL, ROM1, CAPN2, LRRC23, HES1, TLE5, RIPOR1, GPR161, TMC6, DENND5B, SLC25A13, LTBR, TMEM121, LHX1, TSR3, PLA2G7, FZD2, PCBP4, CCDC85B, NAGLU, DIO3,
PACSIN3, ZKSCAN1, TNS4, METRN, PYCR3, AMDHD2, TRIM16, ADGRE5, GAST, GPR162, SECTM1, PPARG, RAI14, EFEMP2, ARL4C, HEMK1, PDLIM1, HIP1, TBC1D22A, FAM107A, ADGRG1, NT5C, PARN, SEPTIN9, MAK,
EPB41L1, ALDH3B1, DYNC2I1, ABCG2, C6orf47, GSDMD, ESPN, AXL, GPRC5B, CSTPP1, IFT140, RIN1, C3orf18, MPI, PDE9A, NUDT18, HYI, IGF2BP1, BAG1, BARX1, EGFL7, PTP4A3, KRT17, RNF126, FARSA,
COPS6, A4GALT, CDH22, P3H3, TRIOBP, IGFALS, ABHD14A, HAAO, NR2F1, PFKP, SHARPIN, ABHD11, LEP, PARP4, PDIA2, BTBD2, GAS2L1, MEGF8, CHRNB1, POLR1E, MAP7D1, MELTF, EVX1, ALX3, SOX9,
UNKL, CLXN, TBX2, MYO1C, NAA80, SNCAIP, PRR7, XYLB, REXO4, EVA1B, CPPED1, CCDC170, PLIN3, PKP3, CFAP298, STYXL1, GALK1, PLEKHA6, GABRD, SLC52A2, C10orf95, NHERF4, PTCD1, MUS81, CSNK1G2,
PLPP2, WDR13, HS1BP3, CHST11, FKBP2, ZNF787, PACS2, DNPH1, UBXN7, ZNF768, PIGO, CROCC, DTNB, CDK2AP1, IL18BP, AGBL2, THOP1, PLSCR3, MUTYH, CCDC134, SIX5, TUBGCP4, BCAR3, RAB36, DNAAF8,
ORAI3, CABP2, FES, PARP3, CTDNEP1, KCNJ6, HDAC11, EIPR1, OSBPL10, R3HCC1, SIL1, TOR4A, PLCE1, INSRR, GNAT1, SRR, TTYH1, ZC4H2, ERC1, TLCD3A, EMP3, CCN6, TRMT2A, ZNF219, DOHH,
FADD, MR1, KRT7, KIF3B, NRXN1, DVL1, TRPV6, TMPRSS5, TMEM161A, SIRAL2, TMEM132A, TBL1X, CAVIN1, UNC5B, TARS2, PLEKHJ1, BSPRY, ERAP2, CFAP74, MIPEP, PCDHA5, MORN1, WWOX, KCTD17, THEM6,
PEX10, CORO2A, PAQR4, KLC2, NOTCH3, TCF3, RSL1D1, CTBP2, OGFOD2, LETM1, RRP1, MAP4, SLC12A4, OPLAH, NLRX1, BATF, TIMM50, TAF10, IL9R, SPOUT1, SLC25A10, MAGEF1, AKAP12, ADGRL1, NDUFAF3,
TNFRSF21, ACOX2, CTDSP1, ENTREP3, LAMA5, ZDHHC24, ITGA7, ZNF423, SFMBT1, ARHGAP35, ASB13, LMAN1L, MLST8, GMPS, CCL17, ZNF324B, ATN1, FBN2, CYB561, JAK3, CD1B, ADORA2B, PAOX, TSC22D1, COLGALT2,
TCTN2, LMX1B, ITGAX, USP5, ADM2, POMC, DDX54, CORO2B, DDR1, CTBP1, SCARA3, GJC2, ING4, ZMYND10, RNF208, MSH3
